Organism: Homo sapiens
Source: Harmonizome dataset NIBR DRUG-seq U2OS MoA Box Gene Expression Profiles
Set type: drug perturbation
Association: gene-drug perturbation associations by differential expression of gene following drug perturbation
Measurement: gene expression by RNA-seq

Increased expression (442):
HMGA1 ATP6V0B MMP9 ID3 KISS1 TGM2 RANGAP1 HRNR MFSD2B CXCL8 SYTL3 EIF3C SAA2 SDC4 NFKBIA ESM1 EFHD2 SNRPB TIMP1 BOP1 SPRR2D EIF6 MT2A MMP3 SRMS
TNIP1 TRAP1 PLEC ITPA SNU13 ID1 TSPO CCT7 AP2S1 EIF5AL1 MVP IL32 TOMM34 PPIF MRPS34 ADRM1 LAYN NDUFAF8 TMEM132A TSPAN4 IPO4 MAPKAPK3 AGTRAP MRPL12 PLAUR
LINC02762 SSR3 CCDC85B SQSTM1 NEDD4L CIB1 SLC25A37 IL4I1 LOC112694756 SCAMP3 TIMM13 BIK TMEM208 CCND3 CDC37 SHC1 FASTKD4 SMAGP PES1 NFKB2 HLA-E PSMD2 VPS25 MAP2K3 EIF4EBP1
GAPDH SERPINA1 IFITM3 RUVBL2 RRP7A CTSB SCO2 RUVBL1 FARSA ZNRD2 FST SELENOM TM4SF1 RPS15 IL24 UBB TMEM147 SCAND1 PHC2 PFN1 SPHK1 KRT18 TMEM109 NDUFB10 AUP1
B3GAT3 SEC61A1 SOD2 ATP5F1D LSM7 POLD2 CLEC11A SSR4 NOP56 ARPC4-TTLL3 VGF TPM2 TOMM40 NAA10 RELB EEF1AKMT4 UPP1 EXOSC4 RSL1D1 CCL3 TRIM47 PTX3 CCNI BIRC3 TUFM
FOXD1 AVPI1 MYDGF FOSL1 AMDHD2 NFKBIE DDX56 SDF2L1 YRDC ATP5MC1 TTLL12 NUDC FIS1 CENPX TIMM50 MCRIP1 PELP1 GPANK1 COTL1 RRP1B MTLN TANK PI3 ARPC1B HGS
MPRIP COL13A1 KATNB1 PSMG3 YIF1A WDR46 NTMT1 NLE1 IFRD2 CSF2 TIMM17B GSTO1 TRAF1 IFITM2 NOC4L RRP9 DUS1L SPNS1 MRPL41 FXYD5 NME1 TIMM44 IKBKE CCT3 ASPSCR1
GALE PPP6R1 UQCC3 NT5C RNASEK SHMT2 M6PR G0S2 DCTPP1 HSPBP1 IL33R CTSS CSNK2B NTHL1 PQBP1 RPLP2 PRELID1 MRPS2 UBXN1 PSMD8 YDJC DNMBP FHOD1 UBE2M ASL
CSNK1E VEGFC CKB PLPP2 RHOG EBNA1BP2 MICOS13 LMNA PRPF19 GUK1 PRR9 ZNF593 CD63 EHBP1L1 ATAD3B EIF3G GADD45GIP1 ASB1 SMAD3 KIFC3 RPL18A CD82 TMEM205 NHP2 GRAMD1B
BSG PPIB CD22 CLMB DDX41 GPR176 PSMD3 MYL2 PSMC3 DMAC1 NOC2L GPATCH4 MEAK7 NOP16 RPS5 ARFRP1 SIGMAR1 LRRC73 CXCL3 PKMYT1 TRABD MRPL24 POLR3H NIBAN2 PFDN2
DPF3 ARL2 BOLA2B GET4 CASP4 TMEM160 PTGES2 PRDX5 EIF3B SHISA5 NDUFV1 C8orf33 COL22A1 BUD23 POLRMT MAP7D1 VSTM1 MT1H PSMB7 GRINA CD44 RPL37A MRPS25 ASB6 SLCO4A1
CD59 QSOX1 EXOSC5 SLC3A2 POU2F2 TAC4 DPM2 NCLN CORO7-PAM16 IL1RAPL1 RPL18 SCG5 POLR2E CPNE5 MPG TM4SF19 RHOC EDF1 NOP10 KCNN4 NOL12 PSMD12 PTGES3L-AARSD1 LAMC2 IDH3G
GPS1 IMP4 OGFR SSNA1 INF2 NDUFC2 ENO1 SH3GL1 COMMD5 PRPF31 FAU LY6K DDX54 ZNHIT1 RABGGTA OXLD1 FES DHX37 CTSC NPDC1 RRP12 ACOD1 SNX8 C11orf68 FBXL15
BIRC2 ETV4 HSP90AB1 RAC2 POP7 POLR3K UBA52 UQCRC1 NDUFA9 PMPCA AMPD2 CRADD ANXA6 INTS11 LRRC59 MDH2 ESRRA NDUFS7 TACO1 TRAF4 CORO1B HSPA8 CAPN2 RACK1 DEF8
PHB2 SYNJ2 RPS9 SNRPC ZNF581 TFPT SLC52A2 SGTA TBL3 LY6E SLC25A21 MRPL4 WWC1 NDUFA13 WDR4 ERCC1 NSUN5 ADGRE1 ELOVL1 CD320 KRT15 APRT RPS19BP1 BUD31 DNPH1
ATOX1 SLC25A39 BCS1L EFTUD2 EMG1 FUS ZBED2 ARHGDIA FBL MT1X OPTN TMEM158 COX8A RPUSD1 AGO2 C3 C12orf42 A2M KRTAP2-3 METTL26 CIAO1 STOML2 MOGS DCDC2C ST3GAL4
TXNRD1 SH3BGRL3 CYP1A1 ADGRE5 POMP FAT3 MAF1 BATF3 TPGS1 GPAA1 ANKRD39 CSK EMP3 PRPF6 HSD17B10 ARHGDIB TPD52L2 SLC25A19 HSPA1A IL1A TUBA1C SYNGR2 CLIC1 HMOX2 AREG
MRPL36 MBOAT7 COX6B1 BID FBXW5 ACD ABHD14A-ACY1 TEX264 SYP FGF5 BDH1 METTL3 PGP SLC43A3 TMOD1 CLN6 MRPL54

Decreased expression (415):
PMEPA1, TPM1, KRT17, CLPTM1L, TMSB4X, PDLIM1, S100A10, CRYAB, SMIM29, SERPINE1, KRT80, EDN2, COL16A1, CNN1, SPARC, MDK, CRABP2, KRT75, SSC4D, MAGED1, ADGRG1, CXCL14, COL1A1, HAPLN1, CLU,
ALOX5, RHOB, GADD45B, TAGLN, LMCD1, CPA4, ANXA8L1, LOXL1, TUFT1, GSN, GNAS, DNAJC1, LOXL4, DNAJB2, C1orf198, ERG28, TNNI3, FSTL1, GLS2, PCLO, CBX1, NREP, AP1M2, CALB2, EDIL3,
DKK3, SOX4, METRNL, ACKR3, GLIPR2, ASS1, RAB11FIP4, NPPB, FHL2, RBP1, RHOBTB3, TPT1, TINAGL1, TCP11L1, SLC12A7, HSPB1, LYPD1, ZXDB, COL5A1, REXO2, CREB3L1, MMP24, C5orf46, MARCKSL1, WNT11,
FKBP9, PDLIM7, GALNT17, DYSF, FXYD6-FXYD2, MSMO1, FOXS1, IGFBP5, MINDY4, TIMP3, SDC2, MN1, TGFB2, MFAP2, SOAT2, CNN3, MAGED2, ANXA10, NCOA1, PFDN1, IRF2BP2, CCN2, CTSV, RAB32, JUND,
TMEM37, PKIB, CLDN4, NDN, ARL6IP1, GSTM4, COL18A1, CCDC3, NEURL1B, CYTL1, TMEM98, CA12, HRCT1, AMIGO2, GXYLT2, MAB21L4, FDFT1, APLP1, ASPHD2, TMEM200C, ARHGEF40, PLXNB1, LAMA5, SYNPO, TRIM16,
NDST1, SUMO2, LRRC37B, RAB11FIP1, NXN, SEL1L3, DCBLD1, PDXK, SPIRE2, BHLHE40, TGFBI, RPS27L, TRO, SNRPN, APPBP2, NCF2, GAS6, PLPP4, L1CAM, P4HA2, MMP2, TNNT1, TEAD2, LMBR1, TUBB2B,
KCNMB4, CALM1, SEPTIN6, STMN1, KCNK1, SCX, GPC4, IGFBP7, ARL3, GID8, STRA6, MYL9, PLCE1, CSTB, SELENOW, PCLAF, LRRN1, LCK, ARFGAP3, TMCC1, PXMP2, LOC102724023, CDC42, IFNGR1, FAM20C,
PCF11, ZDHHC2, HPS4, FARP1, SERTAD4, CXXC5, BNIP3L, WBP1, ARID3B, RARRES2, CASTOR1, RNF187, SEMA3B, KRT14, INPP4A, RAB7B, PARD6G, FADS2, STAC, KIAA1671, MOXD1, NEK6, SDC3, YWHAQ, CRYBG2,
NUDCD2, ATRX, SYNGR3, SH3BGRL, ALPK2, MUSK, CDKN2D, ADAM19, RHOA, PHGDH, IDS, SMYD2, SGCB, TPGS2, HMGB3, COMMD6, ARPC5, OSBPL10, VMP1, RAP2B, DUT, JPT1, C1QTNF2, CD70, AKIP1,
LCTL, UBE2J1, SH3BP5, LFNG, TP53I11, PPP2R5C, VAMP8, ALDH7A1, GPC1, GALNS, CCDC80, PINK1, SUSD4, LDLRAD4, SCHIP1, SCD, SLC25A1, SNX18, TTC3, LMO1, SERPINH1, CRMP1, KLF7, CLIP1, KIF15,
PHLDB2, COMTD1, JPH3, TUBB2A, PKP2, FZD4, COPZ2, WNT5B, CCDC62, ARL5A, TMSB15B, LARP6, ENAH, YWHAH, CNPY4, GALNT2, SMURF2, RASGRP2, SPA17, INPP5D, GSTM3, SMAD7, FOLR2, MORF4L1, ARL4C,
GABPB1, PRR5L, LIMS1, TWSG1, UBL4A, C6orf15, RASSF4, DCTN3, FDXR, FNBP1L, SEC14L2, TYMS, TAGLN2, TRIM6-TRIM34, KATNAL1, THY1, CUTC, USP32, USP22, TPST2, CMC4, PDLIM2, CKAP4, CHKA, KREMEN2,
RTL8C, ROGDI, RSBN1L, STT3B, STARD4, ALPP, PRR36, GNB1, ZFP90, SRGAP2, RECK, IDH1, TMEM219, KTN1, ZNF260, MFN1, BMERB1, PIMREG, HMGN2, APOLD1, TNNT2, CD46, ALDH3B1, NBEAL1, PRAG1,
KLC3, PCDHB16, IFT52, ADAMTS1, SNAPC1, SERPINB1, MAP1B, EPHB2, INHBA, CDC7, CDK14, MED28, CAVIN1, KRT8, NPC2, CCNG1, ATP2B4, ORAI2, RRM2, DOK7, NCK2, RPS3A, WDHD1, GPC6, DCHS2,
COA5, SS18, ABLIM1, SERPINB6, CCSER2, CDKN1B, PLCD1, HNRNPC, CLIC3, GLI2, SHOC1, METAP1, CHRAC1, ARCN1, LONP1, PPIC, TMEM45A, SMCO4, GMCL1, THOC7, GLRX5, MAGED4B, RBMS3, DOCK2, EPHB6,
AOPEP, MBOAT2, PLEKHG3, CBY1, TSC22D3, DDAH2, NFIB, ZBED5, TOP2A, TCEAL2, ZMIZ1, BIRC7, NUDT3, TCF7L1, UGP2, PLAGL2, NCAPD2, VPS35L, SKIL, HJURP, SELENOH, GXYLT1, DCHS1, TSPYL1, KLK6,
CASP3, RPL23A, MATN2, CDKN2C, VASP, SNTA1, HES6, RWDD4, VPS8, KIF3C, WASF1, GPRC5A, BEST1, ZCRB1, HMGB2

Gene list: AB-85-JR73_1uM
Dose=1uM, 4-(3-Pyridin-2-yl)(1H)-pyrazol-4-yl quinoline, TbetaR-I) Inhibitors;Inhibitors of Signal Transduction Pathways;Activin Receptor Like Kinase 5 (ALK5;p38 MAPK Inhibitors targeting TGFBR1, MAPK13 (Novartis, 447966)
Link: https://pubchem.ncbi.nlm.nih.gov/compound/447966
